meclocycline-3277
Homo sapiens, Harmonizome dataset CMAP Signatures of Differentially Expressed Genes for Small Molecules

Set type: small molecule perturbation
Association: gene-small molecule associations by differential expression of gene following small molecule perturbation
Measurement: gene expression by microarray

Increased expression (99):
- ADCK2 (aarF domain containing kinase 2)
- ADISSP (adipose secreted signaling protein)
- AMPD3 (adenosine monophosphate deaminase 3)
- APOM (apolipoprotein M)
- ARRB2 (arrestin beta 2)
- ASPH (aspartate beta-hydroxylase)
- ATAD3A (ATPase family AAA domain containing 3A)
- ATP6V0A1 (ATPase H+ transporting V0 subunit a1)
- CACNA1I (calcium voltage-gated channel subunit alpha1 I)
- CAMTA2 (calmodulin binding transcription activator 2)
- CASP2 (caspase 2)
- CD58 (CD58 molecule)
- CDC14B (cell division cycle 14B)
- CEP250 (centrosomal protein 250)
- CHST10 (carbohydrate sulfotransferase 10)
- CLCN7 (Cl-/H+ antiporter 7)
- CXCL12 (C-X-C motif chemokine ligand 12)
- DBF4B (DBF4B-CDC7 kinase regulatory subunit)
- DGCR8 (DGCR8 microprocessor complex subunit)
- DMTN (dematin actin binding protein)
- EGFL7 (EGF like domain multiple 7)
- EGR3 (early growth response 3)
- ENTPD4 (ectonucleoside triphosphate diphosphohydrolase 4)
- FMOD (fibromodulin)
- GJB3 (gap junction protein beta 3)
- GNAT2 (G protein subunit alpha transducin 2)
- GOLGA2 (golgin A2)
- GPR15 (G protein-coupled receptor 15)
- H1-3 (H1.3 linker histone, cluster member)
- HERC6 (HECT and RLD domain containing E3 ubiquitin protein ligase family member 6)
- ICOSLG (inducible T cell costimulator ligand)
- IFT54 (intraflagellar transport 54)
- IGFBP5 (insulin like growth factor binding protein 5)
- IGHA1 (immunoglobulin heavy constant alpha 1)
- ITPR1 (inositol 1,4,5-trisphosphate receptor type 1)
- JHY (junctional cadherin complex regulator)
- KCNK12 (potassium two pore domain channel subfamily K member 12)
- KRIT1 (KRIT1 ankyrin repeat containing)
- LCOR (ligand dependent nuclear receptor corepressor)
- LDLRAD4 (low density lipoprotein receptor class A domain containing 4)
- LMF2 (lipase maturation factor 2)
- LMO4 (LIM domain only 4)
- LTB4R (leukotriene B4 receptor)
- LYZL6 (lysozyme like 6)
- MAFF (MAF bZIP transcription factor F)
- MALL (mal, T cell differentiation protein like)
- MAP3K6 (mitogen-activated protein kinase kinase kinase 6)
- MAU2 (MAU2 sister chromatid cohesion factor)
- MET (MET proto-oncogene, receptor tyrosine kinase)
- MFAP3 (microfibril associated protein 3)
- MMRN2 (multimerin 2)
- MOCS1 (molybdenum cofactor synthesis 1)
- MOCS3 (molybdenum cofactor synthesis 3)
- MTA1 (metastasis associated 1)
- MTM1 (myotubularin 1)
- MUC5B (mucin 5B, oligomeric mucus/gel-forming)
- MYB (MYB proto-oncogene, transcription factor)
- MYH14 (myosin heavy chain 14)
- MYOF (myoferlin)
- NDRG2 (NDRG family member 2)
- NRSN2 (neurensin 2)
- NT5E (5'-nucleotidase ecto)
- NUMA1 (nuclear mitotic apparatus protein 1)
- OPRPN (opiorphin prepropeptide)
- ORC5 (origin recognition complex subunit 5)
- PAIP2B (poly(A) binding protein interacting protein 2B)
- PDE6B (phosphodiesterase 6B)
- PEX1 (peroxisomal biogenesis factor 1)
- PICK1 (protein interacting with PRKCA 1)
- PIGQ (phosphatidylinositol glycan anchor biosynthesis class Q)
- PLAGL1 (PLAG1 like zinc finger 1)
- PLK3 (polo like kinase 3)
- PMAIP1 (phorbol-12-myristate-13-acetate-induced protein 1)
- POFUT1 (protein O-fucosyltransferase 1)
- PPM1A (protein phosphatase, Mg2+/Mn2+ dependent 1A)
- PTGER1 (prostaglandin E receptor 1)
- PVR (PVR cell adhesion molecule)
- RAB3IL1 (RAB3A interacting protein like 1)
- RABEP2 (rabaptin, RAB GTPase binding effector protein 2)
- RYR1 (ryanodine receptor 1)
- SFXN1 (sideroflexin 1)
- SLC1A4 (solute carrier family 1 member 4)
- SLC24A1 (solute carrier family 24 member 1)
- SLC6A6 (solute carrier family 6 member 6)
- SNCAIP (synuclein alpha interacting protein)
- SORBS3 (sorbin and SH3 domain containing 3)
- ST3GAL2 (ST3 beta-galactoside alpha-2,3-sialyltransferase 2)
- STX1A (syntaxin 1A)
- SYMPK (symplekin scaffold protein)
- TAF1 (TATA-box binding protein associated factor 1)
- TBCD (tubulin folding cofactor D)
- TBX5 (T-box transcription factor 5)
- TMEM254 (transmembrane protein 254)
- TRIM29 (tripartite motif containing 29)
- TRIM38 (tripartite motif containing 38)
- UBE3B (ubiquitin protein ligase E3B)
- ZFP36L2 (ZFP36 like 2 zinc finger CCCH-type)
- ZNF365 (zinc finger protein 365)
- ZNF771 (zinc finger protein 771)

Decreased expression (99):
ADGRG2 APBB3 APOLD1 ARRB1 B3GALT4 BCL9 BCORL1 BIK C14orf93 CCNO CIC CLCN6 CNGB3 DUSP13B DYRK3 EFHD2 EFNA3 EMID1 EMSY EPN3 EXD3 F2R FAAH FAM131A FANCE
FBXW4P1 FER FILIP1L FOXN2 GIT1 GNA14 GPR27 GPRASP3 GUCY1B2 H2BC17 H4C6 HGSNAT HPS6 HSD17B14 ITGA3 JMJD4 KIAA0513 KLK5 LOC257152 LRIG1 LRRC20 MAFB MANBA NPTX1 ORAI3
PACS1 PCDHB13 PLEKHA6 PP14571 PRAF2 PRAMEF11 PRICKLE3 PRR4 PTPN14 RNF31 SCN1B SLC12A8 SLC17A5 SLC38A10 SLC44A1 SLC4A8 SLC52A1 SLC67A1-AS SLC9A1 SMARCD3 SPACA9 SPRY2 ST3GAL5 STAG3 STIM1
STRN TAOK1 TBC1D17 TCHH TCTN1 TEAD3 TIMM50 TMEM183A TMEM209 TNFSF13 TNS2 TPCN1 TRIM5 TWF2 USP20 USP27X VEGFC VGF WFDC2 XAB2 ZBTB44 ZMAT5 ZNF329 ZNF747
